Organism: Homo sapiens
Source: Harmonizome dataset NIBR DRUG-seq U2OS MoA Box Gene Expression Profiles
Set type: drug perturbation
Association: gene-drug perturbation associations by differential expression of gene following drug perturbation
Measurement: gene expression by RNA-seq

Increased expression (61):
RPLP1, RPS29, RPS21, NDUFA9, COX8A, RPS15, RPL18, TIMM17B, MZT2B, LAGE3, ROMO1, RPLP2, LAMTOR4, RPS10, ZNHIT1, RPS19, MTLN, SPANXB1, SERF2, C19orf33, PHPT1, NTMT1, RPS27, KCNN4, PMM1,
OST4, RPL38, RDH8, CISD3, RPL41, STK11IP, ASAH1, SELENOM, RPL35A, MDH2, CENPX, ATOX1, TMSB10, TFDP1, COX6B1, RPL35, MYDGF, POLR2E, LOC112694756, UBB, FES, POLR2J, TMEM258, FIS1, RPL18A,
COMMD4, CLIC1, LAMTOR1, UQCRH, EIF6, UQCR10, RPL36, NUBP2, PRDX5, SCAND1, MRPL13

Decreased expression (17):
RBPJ, MYL6, SF3B6, ZNF740, LRRC37B, VAMP2, EI24, SAV1, RPL4, BMP4, SPG21, FBXW2, NFKBIA, PPDPF, RBFOX2, RPL11, RPL3

Set: BD-38-QC39_0.1uM
Dose=0.1uM, Chelerythrine, Apoptosis Inducers;Protein Kinase C (PKC) Inhibitors;Rho GTPase Inhibitors;Bcl-xl Inhibitors;P2X7 Receptor Antagonists targeting BCL2L1, P2RX7 (Novartis, 2703)
Link: https://pubchem.ncbi.nlm.nih.gov/compound/2703
